ATF3
Homo sapiens, Harmonizome dataset CM4AI KOLF21J CRISPRi Gene Perturbation Atlas

activating transcription factor 3. This gene encodes a member of the mammalian activation transcription factor/cAMP responsive element-binding (CREB) protein family of transcription factors. This gene is induced by a variety of signals, including many of those encountered by cancer cells, and is involved in the complex process of cellular stress response. Multiple transcript variants encoding different isoforms have been found for this gene. It is possible that alternative splicing of this gene may be physiologically important in the regulation of target genes. [provided by RefSeq, Apr 2011] (NCBI Entrez Gene Database, 467)

Set type: gene perturbation
Association: gene-gene perturbation associations by differential expression of gene A following perturbation of gene B
Measurement: gene expression by RNA-seq

Increased expression (247):
ITK, NR1H4, MS4A4A, IGFL3, PPBP, TMEM176A, RAX, TNNI2, TM4SF20, NRAP, OSR2, ALB, LAPTM5, KLHL33, PCDHA3, RAB44, DNMT3L, ZNF98, USH1G, P2RY4, P2RY8, COL19A1, NTRK2, PTAFR, UCP1,
SLC30A2, BMP3, JCHAIN, MYO1A, GALR3, TCEAL8, THEMIS, PRR29, LHX1, CCDC87, OR5A1, ATOH8, TBATA, DIRAS3, TNFSF13, GYPB, LYNX1, RFPL2, ADAMTSL5, C9orf152, TMEM71, NEUROG3, S100A3, CACNG3, LOC124909439,
LBHD2, CCN3, SELENOT, PTH1R, ST6GALNAC2, CD300LF, MGAT4D, TMIGD1, FMO2, MLN, GUCY1A1, CALHM5, LRTM3, FAM90A24, CSNK2A2IP, EXOC1L, LY6S-AS1, TMDD1, CIMIP3, PRRT1B, SMIM45, OR52P1, C20orf202, C1QTNF9B, IGSF22,
BDP1, SLC9A2, MIP, MYH13, BHLHA9, NHLRC1, CD79A, SCN10A, IL31RA, WNT11, C1QL2, C1QTNF1, PAPOLB, SELL, KL, OSTN, IL16, SAMD11, MTMR11, NR0B1, CCR3, PRR18, VSX2, CABP7, ALDH3B1,
TRIM55, GABRR1, CCDC27, PCDHGA4, APBB1IP, FOXE3, SEC14L3, VN1R2, PSKH2, MAMLD1, VAX1, VAX2, TESPA1, QNG1, NOX1, CAMK2B, SLC6A12, CCNI2, TAF7L, FBXO40, CFAP47, ERVV-2, GPR150, DAGLB, LAMB3,
LMX1A, PPP1R27, C10orf105, CXorf49C, DRC7, C1orf105, LHX5, SPATA9, GOLGA8K, IL9R, AICDA, ITGB7, NT5DC4, PENK, CTSS, CTSE, SLC17A1, KRT15, PSORS1C2, PRSS50, CARNS1, CYP3A43, OR14A16, TEX38, CALML6,
TMPRSS12, ITPKA, TRPM8, BPIFC, PATE1, POTEI, GALNT5, GH2, DNAJC22, CMTM5, IL12B, RP1, ARGFX, TCEAL5, CCDC92, CLIP3, C9orf78, MAMDC4, ALPK1, ARL4C, AZIN1, ZNF660-ZNF197, ZNF625, MED27, HERC4,
NBR1, CTDNEP1, GABARAPL2, SHOC2, NCBP3, PEX12, WAPL, GDAP1, IL23A, NECTIN3, FN3KRP, ASB17, DISP3, ATPSCKMT, RAD23B, CYB561, BMS1, PIGM, SCNN1G, SPAG6, TNFRSF21, GBA2, PLEKHB1, LEFTY2, FAM89A,
TTC9B, VRK2, ZNF713, CCDC102B, ASPM, ANKMY1, MAPKBP1, PTPN6, TMEM50B, ZNF280D, CCDC8, HMCES, POLR3G, AASS, SMN2, CEMIP2, RPS27, NIFK, TNPO1, EGFL6, TNN, GGN, CCDC125, KCNJ10, TMEM61,
SLC11A1, P2RX7, ABI3BP, NASP, FABP3, C2CD3, PHKG1, TRIR, SLC30A7, RPRD1A, ARFGAP3, PPFIA3, FGGY, GNPNAT1, BCOR, ZNF875, PROSER2, GLDC, DAB2, SRC, NTS, TRPC4

Decreased expression (95):
- GJC3 (gap junction protein gamma 3)
- ITGB8 (integrin subunit beta 8)
- TMED7 (transmembrane p24 trafficking protein 7)
- KLHL31 (kelch like family member 31)
- C1orf87 (chromosome 1 open reading frame 87)
- KCNG2 (potassium voltage-gated channel modifier subfamily G member 2)
- PLCXD3 (phosphatidylinositol specific phospholipase C X domain containing 3)
- SBK2 (SH3 domain binding kinase family member 2)
- ZIC4 (Zic family zinc finger 4)
- BSND (barttin CLCNK type accessory subunit beta)
- CARD9 (caspase recruitment domain family member 9)
- ROM1 (retinal outer segment membrane protein 1)
- PNOC (prepronociceptin)
- GNRHR (gonadotropin releasing hormone receptor)
- KCNJ4 (potassium inwardly rectifying channel subfamily J member 4)
- KRTAP13-4 (keratin associated protein 13-4)
- PITX2 (paired like homeodomain 2)
- ANKRD30A (ankyrin repeat domain 30A)
- RGPD5 (RANBP2 like and GRIP domain containing 5)
- FGF16 (fibroblast growth factor 16)
- OR56A3 (olfactory receptor family 56 subfamily A member 3)
- AMIGO1 (adhesion molecule with Ig like domain 1)
- STYXL2 (serine/threonine/tyrosine interacting like 2)
- FSHR (follicle stimulating hormone receptor)
- GDPD5 (glycerophosphodiester phosphodiesterase domain containing 5)
- GATA3 (GATA binding protein 3)
- CFAP90 (cilia and flagella associated protein 90)
- PLA1A (phospholipase A1 member A)
- LMOD2 (leiomodin 2)
- SYNE3 (spectrin repeat containing nuclear envelope family member 3)
- RANBP3L (RAN binding protein 3 like)
- SCRT2 (scratch family transcriptional repressor 2)
- H3C13 (H3 clustered histone 13)
- STUB1 (STIP1 homology and U-box containing protein 1)
- MORN4 (MORN repeat containing 4)
- PAAF1 (proteasomal ATPase associated factor 1)
- GDA (guanine deaminase)
- PRXL2C (peroxiredoxin like 2C)
- COG5 (component of oligomeric golgi complex 5)
- ARHGEF1 (Rho guanine nucleotide exchange factor 1)
- SMOC2 (SPARC related modular calcium binding 2)
- WBP4 (WW domain binding protein 4)
- PARN (poly(A)-specific ribonuclease)
- HAGH (hydroxyacylglutathione hydrolase)
- KCNE5 (potassium voltage-gated channel subfamily E regulatory subunit 5)
- SYT14 (synaptotagmin 14)
- ARL11 (ARF like GTPase 11)
- CCDC124 (coiled-coil domain containing 124)
- SNU13 (small nuclear ribonucleoprotein 13)
- TMPRSS2 (transmembrane serine protease 2)
- RCHY1 (ring finger and CHY zinc finger domain containing 1)
- MRPL30 (mitochondrial ribosomal protein L30)
- ERP44 (endoplasmic reticulum protein 44)
- NALF2 (NALCN channel auxiliary factor 2)
- ELFN2 (extracellular leucine rich repeat and fibronectin type III domain containing 2)
- TMEM263 (transmembrane protein 263)
- ERICH6 (glutamate rich 6)
- SPAG4 (sperm associated antigen 4)
- EIF2B3 (eukaryotic translation initiation factor 2B subunit gamma)
- HIPK3 (homeodomain interacting protein kinase 3)
- TRPT1 (tRNA phosphotransferase 1)
- EMC1 (ER membrane protein complex subunit 1)
- RFC2 (replication factor C subunit 2)
- TELO2 (telomere maintenance 2)
- APPL2 (adaptor protein, phosphotyrosine interacting with PH domain and leucine zipper 2)
- ETAA1 (ETAA1 activator of ATR kinase)
- TMEM150B (transmembrane protein 150B)
- PRNP (prion protein (Kanno blood group))
- RUVBL2 (RuvB like AAA ATPase 2)
- P3H3 (prolyl 3-hydroxylase 3)
- NBPF10 (NBPF member 10)
- RNF145 (ring finger protein 145)
- COMMD7 (COMM domain containing 7)
- SLC1A5 (solute carrier family 1 member 5)
- TOX (thymocyte selection associated high mobility group box)
- MACROD2 (mono-ADP ribosylhydrolase 2)
- TOGARAM2 (TOG array regulator of axonemal microtubules 2)
- USP35 (ubiquitin specific peptidase 35)
- ETFDH (electron transfer flavoprotein dehydrogenase)
- MIF (macrophage migration inhibitory factor)
- FLNA (filamin A)
- GFY (golgi associated olfactory signaling regulator)
- GRB14 (growth factor receptor bound protein 14)
- NPM3 (nucleophosmin/nucleoplasmin 3)
- TMEM41B (transmembrane protein 41B)
- RPS6KB2 (ribosomal protein S6 kinase B2)
- RBMXL1 (RBMX like 1)
- NMD3 (NMD3 ribosome export adaptor)
- B4GALT2 (beta-1,4-galactosyltransferase 2)
- ASAP2 (ArfGAP with SH3 domain, ankyrin repeat and PH domain 2)
- RPS6KA5 (ribosomal protein S6 kinase A5)
- TMEM63A (transmembrane protein 63A)
- MDFI (MyoD family inhibitor)
- GAL3ST3 (galactose-3-O-sulfotransferase 3)
- SUPT6H (SPT6 homolog, histone chaperone and transcription elongation factor)
